Organism: Homo sapiens
Source: Enrichr library LINCS L1000 Chem Pert
Set type: genes differentially expressed after treatment with a drug or compound
Resource: https://clue.io/

Up-regulated or higher (69):
- ACLY (ATP citrate lyase)
- ADCYAP1 (adenylate cyclase activating polypeptide 1)
- ADH5 (alcohol dehydrogenase 5 (class III), chi polypeptide)
- AMZ2 (archaelysin family metallopeptidase 2)
- AP2S1 (adaptor related protein complex 2 subunit sigma 1)
- APAF1 (apoptotic peptidase activating factor 1)
- APOE (apolipoprotein E)
- ASRGL1 (asparaginase and isoaspartyl peptidase 1)
- AURKA (aurora kinase A)
- BATF (basic leucine zipper ATF-like transcription factor)
- BSPRY (B-box and SPRY domain containing)
- C11orf71 (chromosome 11 open reading frame 71)
- C2CD5 (C2 calcium dependent domain containing 5)
- C2orf42 (chromosome 2 open reading frame 42)
- C6orf47 (chromosome 6 open reading frame 47)
- CALM3 (calmodulin 3)
- CCDC59 (coiled-coil domain containing 59)
- CCKBR (cholecystokinin B receptor)
- CCL25 (C-C motif chemokine ligand 25)
- CDHR1 (cadherin related family member 1)
- CEP68 (centrosomal protein 68)
- CFH (complement factor H)
- CIAO3 (cytosolic iron-sulfur assembly component 3)
- CLU (clusterin)
- COPZ2 (coat protein complex I subunit zeta 2)
- COX16 (cytochrome c oxidase assembly factor COX16)
- CRCP (CGRP receptor component)
- CYP51A1 (cytochrome P450 family 51 subfamily A member 1)
- DICER1 (dicer 1, ribonuclease III)
- DSG2 (desmoglein 2)
- DTNB (dystrobrevin beta)
- DVL1 (dishevelled segment polarity protein 1)
- ELAC2 (elaC ribonuclease Z 2)
- ENSA (endosulfine alpha)
- EPOR (erythropoietin receptor)
- ERG (ETS transcription factor ERG)
- ERLIN1 (ER lipid raft associated 1)
- EVI5 (ecotropic viral integration site 5)
- FOXC2 (forkhead box C2)
- GRID2 (glutamate ionotropic receptor delta type subunit 2)
- HES1 (hes family bHLH transcription factor 1)
- HNF4G (hepatocyte nuclear factor 4 gamma)
- HSP90B1 (heat shock protein 90 beta family member 1)
- HSPH1 (heat shock protein family H (Hsp110) member 1)
- IGHM (immunoglobulin heavy constant mu)
- IPPK (inositol-pentakisphosphate 2-kinase)
- IRS4 (insulin receptor substrate 4)
- KLHL27 (kelch like family member 27)
- MIA2 (MIA SH3 domain ER export factor 2)
- MNAT1 (MNAT1 component of CDK activating kinase)
- MTHFD2 (methylenetetrahydrofolate dehydrogenase (NADP+ dependent) 2, methenyltetrahydrofolate cyclohydrolase)
- NPAS1 (neuronal PAS domain protein 1)
- NREP (neuronal regeneration related protein)
- OLFML2B (olfactomedin like 2B)
- OR10H2 (olfactory receptor family 10 subfamily H member 2)
- PHGDH (phosphoglycerate dehydrogenase)
- PKP3 (plakophilin 3)
- PLA2G2E (phospholipase A2 group IIE)
- POLG2 (DNA polymerase gamma 2, accessory subunit)
- PRCP (prolylcarboxypeptidase)
- PTK2B (protein tyrosine kinase 2 beta)
- RFC2 (replication factor C subunit 2)
- RITA1 (RBPJ interacting and tubulin associated 1)
- ST8SIA2 (ST8 alpha-N-acetyl-neuraminide alpha-2,8-sialyltransferase 2)
- UBE2C (ubiquitin conjugating enzyme E2 C)
- UBQLN2 (ubiquilin 2)
- VWA7 (von Willebrand factor A domain containing 7)
- YIPF1 (Yip1 domain family member 1)
- ZNF586 (zinc finger protein 586)

Down-regulated or lower (65):
- ZNF79 (zinc finger protein 79)
- HFE (homeostatic iron regulator)
- DNAH3 (dynein axonemal heavy chain 3)
- CHN2 (chimerin 2)
- SLC75A1 (solute carrier family 75 member 1)
- RAC2 (Rac family small GTPase 2)
- LPGAT1 (lysophosphatidylglycerol acyltransferase 1)
- CDX1 (caudal type homeobox 1)
- HLA-DMA (major histocompatibility complex, class II, DM alpha)
- AKR1A1 (aldo-keto reductase family 1 member A1)
- CYLD (CYLD lysine 63 deubiquitinase)
- BCLAF1 (BCL2 associated transcription factor 1)
- AKIRIN2-AS1
- EIF2B3 (eukaryotic translation initiation factor 2B subunit gamma)
- PCM1 (pericentriolar material 1)
- EGFR (epidermal growth factor receptor)
- GCAT (glycine C-acetyltransferase)
- RBM6 (RNA binding motif protein 6)
- ZNHIT6 (zinc finger HIT-type containing 6)
- PSMG1 (proteasome assembly chaperone 1)
- CLEC2B (C-type lectin domain family 2 member B)
- CHIC2 (cysteine rich hydrophobic domain 2)
- DYRK1B (dual specificity tyrosine phosphorylation regulated kinase 1B)
- DOCK5 (dedicator of cytokinesis 5)
- NPRL2 (NPR2 like, GATOR1 complex subunit)
- RUVBL1 (RuvB like AAA ATPase 1)
- ZSCAN12 (zinc finger and SCAN domain containing 12)
- CHRNA4 (cholinergic receptor nicotinic alpha 4 subunit)
- CCDC40 (coiled-coil domain 40 molecular ruler complex subunit)
- ATP2B1 (ATPase plasma membrane Ca2+ transporting 1)
- CLEC1B (C-type lectin domain family 1 member B)
- CSNK2A1 (casein kinase 2 alpha 1)
- CCDC33 (coiled-coil domain containing 33)
- COPB2 (coat protein complex I subunit beta 2)
- PTPN1 (protein tyrosine phosphatase non-receptor type 1)
- TMEM230 (transmembrane protein 230)
- H4C4 (H4 clustered histone 4)
- LINC01565 (long independently transcribed non-coding RNA 1565)
- ABCA6 (ATP binding cassette subfamily A member 6)
- CSPG4 (chondroitin sulfate proteoglycan 4)
- ADO (2-aminoethanethiol dioxygenase)
- ALDH9A1 (aldehyde dehydrogenase 9 family member A1)
- CD33 (CD33 molecule)
- FH (fumarate hydratase)
- CD3E (CD3 epsilon subunit of T-cell receptor complex)
- EYA2 (EYA transcriptional coactivator and phosphatase 2)
- AP1S2 (adaptor related protein complex 1 subunit sigma 2)
- DDX11 (DEAD/H-box helicase 11)
- CCL5 (C-C motif chemokine ligand 5)
- AUP1 (AUP1 lipid droplet regulating VLDL assembly factor)
- FDFT1 (farnesyl-diphosphate farnesyltransferase 1)
- ALDH6A1 (aldehyde dehydrogenase 6 family member A1)
- POP4 (POP4 ribonuclease P/MRP subunit)
- CD27 (CD27 molecule)
- ZNHIT2 (zinc finger HIT-type containing 2)
- ALDOA (aldolase, fructose-bisphosphate A)
- ATP6V0C (ATPase H+ transporting V0 subunit c)
- ECEL1 (endothelin converting enzyme like 1)
- EHMT1 (euchromatic histone lysine methyltransferase 1)
- AICDA (activation induced cytidine deaminase)
- C2 (complement C2)
- ZYX (zyxin)
- USP6NL (USP6 N-terminal like)
- ZNF783 (zinc finger protein 783)
- EBP (EBP cholestenol delta-isomerase)

Gene set: CPC006 A375 6H-mln2238-10.0
